Clofibrate-130 mg/kg in Corn Oil-Rat-Kidney-1d
Rattus norvegicus, Enrichr library DrugMatrix

Set type: genes differentially expressed in rat or human cells and tissues after a compound
Resource: https://ntp.niehs.nih.gov/drugmatrix/

Up-regulated or higher (293):
Rpl10, Arf4, Gask1b, Eci3, Nxt1, Nlgn2, Sf3b2, Acadvl, Cdkn2c, Sparc, Ndufb10, Tent4b, Rnf5, Furin, Prpsap2, Capn15, Retsat, Smad5, Slc27a2, Msmo1, Acaa2, Plpp6, Ptpn6, Cdc42, Pcsk7,
Dlat, Mrps24, Snx5, Tns1, Clec4a3, Npm1, Dync1i2, G0s2, Guk1, Hnrnpa1, Cd53, Ivns1abp, Ube2b, Slc6a13, Paxx, Hsd17b10, Mterf4, Ndufb8, Vdac3, Asxl1, Hadhb, Pum2, Tpm4, Epcam, Smagp,
Tnfsf13, Sec23b, Tmem150a, Pecr, Cd74, Dusp2, Maf, Hspe1, Araf, Pcca, Cdk5, Fth1, Mag, Atp2b1, Smim8, Rpl10a, Mgat3, Shmt2, Mrfap1, Atp5pb, Apoo, Ldhal1, Haus4, Baz1b, Glod5,
LOC120101643, Mfn2, Hmga2, Ndufa5, Tepsin, Rhoc, Nr1h4, Ube2f, Src, Fars2, Atp1b1, Stmn1, Inhbe, Acaa1b, Slpi, Bok, Aif1, Hddc3, Gstp1, Fastkd2, Pgap6, Hadh, Coprs, Snw1, Slc25a45,
Mrps5, Ndufb11, Hrg, Slain2, Clybl, Atp6ap2, Rps6, Pkd2, Kcnt1, Rbm39, Ibsp, Baat, Fads1, Fhl1, Nptxr, Vmp1, Ldha, Fbxo9, Ssna1, Atp6v1c1, Hmgb2, Pgk1, Tpd52l2, Fcgr3a, Isg20l1,
Lrpap1, Adh1c, Ghdc, Tmem50a, Skap2, Plpbp, Pklr, Scn4a, Btf3, Tceal9, Gadd45a, Slc38a2, Dram2, Lage3, Col4a1, Slc29a3, Calm2, Prc1, Gda, Mccc1, Snrnp27, Taf4, Med1, Faap24, Naaa,
Rps19, Lsm5, Rbp1, Tomm22, Plpp3, Chst10, St3gal6, Tfg, Npc2, Adtrp, S100a4, Tubb4b, Ugdh, Gpx2, Pbld1, Atp1b3, Chd1l, Mtss1, Gclm, Mrpl15, Tmem176a, Csde1, Rapgef5, Sars1, Gsr,
Smc3, Acyp1, Bpnt1, Arfgef1, Sc5d, Stat3, Anp32e, Lactb2, Dnajc9, Adss2, Gstt3, Slc6a18, Acsl1, Mrps30, Glmp, Lcp1, Usp21, Dst, Tacr1, Sert1, C1qc, Dusp7, Ubald1, Ppfia4, Hsbp1,
Chmp5, Tle5, Popdc2, Kmt2b, Anxa1, Cd63, Mlycd, Micos10, Zc3h15-ps3, Ren, Pabir1, LOC302085, Pmp22, Nat8f3, C1qbp, Odc1, Pccb, Arhgdib, Cept1, Bzw1, Gdi2, Irf2bpl, Eif3h, Atp5mc3, Sec11a,
Akr1b1, Cav1, Taldo1, Bcap31, C1h11orf58, Suclg1, Vdac2, Clcn1, Acsm2, Timm17a, Tcp1, Cp, Rps5, Ephx1, Sod1, Idi1, Clpx, Ftcd, Lypla2, Usp5, Pcmtd2, Kti12, Tyrobp, Acox1, Dapk1,
Papss1, Herpud1, Slc22a1, Rai14, Hprt1, Cryab, Spag9, Vps51, Calm3, Wdr36, Il33, Kcna2, Banf1, Lyplal1, Ciao2b, Anapc2, Vps25, Inmt, Comt, Cdv3l1, Vnn1, Commd6, Decr1, Adora3, Eif4a1,
Gfm1, Acsl4, Mmp2, Snx3, Ppargc1a, Cog4, Ehhadh, Tagln2, Rab11a, Txn1, Hspa2, Acsl3, Ppp4r3a, Cib1, Sephs2, Hmgn3, Hacl1, Nprl2

Down-regulated or lower (307):
Aadat, Abca2, Abcb10, Acss2, Acta2, Acy1, Adi1, Adra1b, Akr1a1, Akr7a3, Alas2, Aldh6a1, Amfr, Anapc11, Anapc5, Ankrd10, Anpep, Apcs, Apoe, Arl2bp, Aspg, Atp5f1a, Atp5f1c, Atp5f1d, Atp5mc1,
Atp5mf, Atp5po, Atp6v0e2, Atp6v1h, Bach1, Bckdhb, Bckdk, Bkgd, Bnip3l, Bri3, Bsg, C13h1orf115, C5h1orf210, Calb1, Calml4, Ccn2, Ccni, Cct2, Cdc50a, Cdo1, Ces1c, Chchd3, Chpt1, Ciao2a, Cisd1,
Cisd3, Cltrn, Cmbl, Cndp1, Coa5, Cope, Cops9, Cotl1, Cox14, Cox19, Cox5a, Cox7b, Cpeb4, Cpq, Creg1, Crym, Cryz, Cstb, Ctdsp1, Cth, Ctsh, Ctsl, Cuta, Cxcl12, Cyb5a,
Cycs, Cyp2e1, Dcn, Dcxr, Defb1, Degs1, Depp1, Dnttip2, Dpp4, Dpp7, Egf, Eif2s2, Eif3g, Eif5, Enpep, Ephx2, Espn, Ethe1, Exosc4, Ezr, Fahd2a, Fam120a, Fam20c, Farsb, Fbl,
Fbp1, Fbxo22, Fbxw5, Fibp, Fmo1, Fuca1, Fxyd2, G6pc1, Galnt11, Gatad1, Gatm, Gbe1, Gclc, Ggh, Glb1, Glul, Grhpr, Gsta2, Gsta3, Hao2, Hbp1, Hdac6, Hmgb1, Hsd11b2, Id2,
Id3, Igfbp3, Igfbp5, Immt, Isca1, Itm2c, Jade1, Kansl3, Kat2b, Kdelr1, Kdelr2, Khk, Kiaa1191, Pnp, Krt7, Lamp1, Lamtor2, Lamtor3, Ldhb, Ldhd, LOC100910973, LOC685548, LOC690109, Lrp2, Luc7l2,
Lypla1, Lyz2, Mdh2, Mgat4b, Mgst1, Mpc1, Mpp1, Mpst, Mrpl16, Mrpl17, Mrpl28, Mrps7, Msrb1, Mtarc2, Mtch2, Nap1l4, Naxd, Naxe, Ncbp1, Ndfip1, Ndrg1, Ndufa10l1, Ndufb7, Ndufs2, Ndufs6,
Ndufs7, Ndufv2, Nedd8, Nherf1, Ninj1, Nit1, Nptn, Nrep, Nudt16l1, Nudt4, Oplah, Osgin1, Pacc1, Pacsin2, Park7, Pdcd6ip, Pdia3, Pdk2, Pdzk1ip1, Perp, Pfdn5, Plekhb2, Pc, Ppp1ca, Ppp1cc,
Prdx1, Prkar1a, Prph, Psma6, Psmb3, Psmb4, Psmd12, Psme1, Psph, Pth2r, PTHR1, Ptpn23, Pts, Pttg1ip, Pyroxd2, Rab11b, Rab29, Rbis, Rexo4, RGD1564906, RGD1565889, Rida, Rin2, Rpl12, Rpl21,
Rpl23, Rpl29, Rpl32, Rpl35a, Rpl39, Rpl6, Rps10, Rps11, Rps17, Rps8, Rsrc2, RT1-Da, Rtl8a, Samm50, Sccpdh, Scoc, Sdc2, Sdf2l1, Sdhb, Selenop, Sephs1, Serf2, Sesn1, Sgta, Slc19a1,
Slc22a18, Slc25a3, Slc25a36, Slc2a5, Slc38a3, Slc3a1, Slc6a8, Slco1a8, Snapin, Son, Sostdc1, Spns1, Spp2, Sptbn1, Stard10, Stmp1, Sub1, Sult1c2a, Sypl1, Tarbp2, Tdrd7, Tff3, Tfrc, Tgoln2, Thnsl2,
Tm9sf2, Tmbim6, Tmed10, Tmed2, Tmem223, Tmem256, Tmem51, Tollip, Trap1, Trappc6a, Trpm7, Tst, Txndc12, Txnip, Ube2r2, Ugp2, Umod, Upb1, Uqcc2, Uqcrh, Usf2, Uso1, Wdr1, Wdr12, Wfdc2,
Xpo1, Xylb, Ybx1, Ybx3, Ypel3, Zfp524, Zfyve21
